SLC2A8
Homo sapiens, CM4AI KOLF21J CRISPRi Gene Perturbation Atlas, Harmonizome

Up-regulated genes (205):
ADAD2, ADAMTS14, ADRB3, AKR1C2, ALPG, ANXA2R, APOH, ATP2B3, AZGP1, BCL2A1, BROX, BRSK1, C11orf52, C1QTNF9B, C5AR2, CACNG3, CARD16, CATIP, CCDC197, CCDC200, CCNO, CD209, CD274, CD34, CD53,
CD69, CDHR4, CDHR5, CELA3B, CFAP65, CHRNA10, CLDN2, CLK2, CLRN1, CMSS1, CREB3L4, CRH, CRX, CSNK2A2IP, CSRP3, CTRC, CXorf65, CYP2C8, DGCR6, DIRAS3, DLX6, DMP1, DNAJB6, DRC11L, ECSCR,
EFCAB9, ELMO3, ELSPBP1, EPX, EREG, EXTL1, FAM221B, FBXO39, FCAR, FEN1, FIMP1, FMO2, FOXQ1, FPR1, FSCN2, GAS2L2, GBA3, GDAP1, GJB4, GLIPR1L2, GLOD5, GOLGA8K, GPATCH1, GPR12, GPR161,
GPR179, GPR183, GPR37L1, GREB1, GSTZ1, H2BC3, H3-7, H4C14, HES5, HGD, HLA-DQA1, HMX1, IGFBP7, IL6, IMPG1, IP6K3, KANTR, KCNJ5, KLHL31, KLHL41, KRTAP8-1, LCORL, LIPG, LLPH, LPA,
LRRC56, LTF, LY6G6D, LY6L, LYZL1, MAB21L3, MAP3K19, MEIS1, MEIS2, MOV10L1, MT1A, MT1E, MT1X, MUC17, MUSK, MYEOV, MYH6, MYOM3, NDFIP2, NES, NOD2, NR1H4, OASL, OR14A2, OR3A1,
OR51M1, OR56A3, OXR1, OXSM, PARP6, PCDHB11, PDCD1LG2, PDE4B, PITX3, PMCH, POU4F1, PPP1R27, PRSS55, PTGS2, PTPN22, R3HCC1, RAD51B, RETREG1, RNF183, RNF222, RPRML, RPS18, RSBN1L, S1PR2, SASH3,
SDSL, SEPTIN12, SIGLEC7, SLAMF1, SLC10A4, SLC16A9, SLC22A10, SLC22A24, SLC25A47, SLC26A4, SLC36A3, SLC6A17, SLC6A3, SLC7A10, SLFN11, SMPD3, SOWAHA, SPEM1, SPNS3, SRPX2, ST7, STPG3, SULT4A1, SUN3, TACSTD2,
TAF13, TAS2R13, TCIM, TDRD12, TEKTL1, TEX53, TIGIT, TLR6, TMCO2, TMEM176B, TMEM229B, TMEM52B, TPSG1, TRIM7, TSPAN1, TTC29, TUBA4B, UBAC2, UBE2B, UBE2NL, UNC93A, VSIR, VWA7, XCL1, ZMYND15,
ZNF134, ZNF560, ZNF726, ZNF766, ZNF98
